# CRCGN012_HEPG2_24H:M03

Organism: Homo sapiens
Source: Harmonizome dataset Carcinogenome Chemical Perturbation Carcinogenicity Signatures
Set type: small molecule perturbation
Association: gene-small molecule perturbation associations by differential expression of gene following small molecule perturbation
Measurement: gene expression by L1000 assay

vinyl acetate 10.3 um perturbation at 24 h in HEPG2 (Carcinogenome)

Increased expression (27):
- INPP4B (inositol polyphosphate-4-phosphatase type II B)
- STAP2 (signal transducing adaptor family member 2)
- CSK (C-terminal Src kinase)
- AMDHD2 (amidohydrolase domain containing 2)
- HERC6 (HECT and RLD domain containing E3 ubiquitin protein ligase family member 6)
- PRR15L (proline rich 15 like)
- CYCS (cytochrome c, somatic)
- UBQLN2 (ubiquilin 2)
- MLLT11 (MLLT11 transcription factor 7 cofactor)
- PLSCR1 (phospholipid scramblase 1)
- CHMP6 (charged multivesicular body protein 6)
- TIAM1 (TIAM Rac1 associated GEF 1)
- ABHD6 (abhydrolase domain containing 6, acylglycerol lipase)
- PCDHB11 (protocadherin beta 11)
- CBR3 (carbonyl reductase 3)
- TXNL4B (thioredoxin like 4B)
- COPS7A (COP9 signalosome subunit 7A)
- KDM5A (lysine demethylase 5A)
- EPHA3 (EPH receptor A3)
- KIF14 (kinesin family member 14)
- VGLL4 (vestigial like family member 4)
- NPDC1 (neural proliferation, differentiation and control 1)
- SH3D19 (SH3 domain containing 19)
- JADE2 (jade family PHD finger 2)
- NPTXR (neuronal pentraxin receptor)
- UBA3 (ubiquitin like modifier activating enzyme 3)
- RPL34 (ribosomal protein L34)

Decreased expression (24):
TUBB6, TCTN1, VAT1, CCDC86, ST6GALNAC2, THAP11, ZNF586, ZDHHC6, MRPS2, CDKN1B, NGRN, FAIM, FIS1, TARBP1, SPAG4, CCNB2, NVL, TMEM11, CASP7, DNAJB6, PRPF4, REC8, LOC124907782, TOMM34
